RFX5
Homo sapiens, Harmonizome dataset LINCS L1000 CMAP CRISPR Knockout Consensus Signatures

regulatory factor X, 5 (influences HLA class II expression). A lack of MHC-II expression results in a severe immunodeficiency syndrome called MHC-II deficiency, or the bare lymphocyte syndrome (BLS; MIM 209920). At least 4 complementation groups have been identified in B-cell lines established from patients with BLS. The molecular defects in complementation groups B, C, and D all lead to a deficiency in RFX, a nuclear protein complex that binds to the X box of MHC-II promoters. The lack of RFX binding activity in complementation group C results from mutations in the RFX5 gene encoding the 75-kD subunit of RFX (Steimle et al., 1995). RFX5 is the fifth member of the growing family of DNA-binding proteins sharing a novel and highly characteristic DNA-binding domain called the RFX motif. Multiple alternatively spliced transcript variants have been found but the full-length natures of only two have been determined. [provided by RefSeq, Jul 2008] (NCBI Entrez Gene Database, 5993)

Link: https://ncbi.nlm.nih.gov/gene/5993
Set type: gene perturbation
Association: gene-gene associations by differential expression of gene A following perturbation of gene B
Measurement: gene expression by L1000 assay

Increased expression (250):
IFI27 RPS4Y1 LBH SAT1 SNHG32 SELENOP TRIM22 OXTR MT1X RCAN1 GNAS TNFAIP3 CXCL8 ASS1 VAV3 RGS10 CDKN1A GAPDH AMIGO2 CDH1 ZMAT3 ISG20 PLAUR MAP1LC3B TFPI2
IMPDH2 MVP TM9SF3 JUN SMS CAMK2N1 CLEC11A ZNF274 RGS4 GREB1 CLDN8 COG7 XPO7 MT1G SLC2A1 GABARAPL1 RARRES1 RRAGD PIP5K1B CCL18 CEMIP RIOK3 BPGM CDK14 MME
TNFRSF10B HSPH1 HMOX1 MT1HL1 NT5E PITX3 CAST CLTB TNIP1 ZNF91 TP53I3 ATF3 RAPGEF2 RELB ZMYND8 PNMA8A TMEM255A WIPI1 HS3ST2 BHLHE41 ANXA1 ACP5 FKBP14 DNAJB9 XPNPEP1
PSAP RAB11FIP1 SEMA5A TCF7 GPM6B PDCD4 VPS4B RPL36 SLC25A38 ZSCAN18 SP100 MT1H ISG15 CCND3 RSL1D1 NCALD ABHD2 RNASET2 TRIM8 ELOVL1 UFM1 CD59 CELF2 CYP27B1 SNX11
PAMR1 ADGRE5 TGFA LAMC2 KLF10 PTHLH FRMD4B TMF1 SGPL1 FOSB MT1F LGALS13 AHCY AKAP8 XBP1 PDGFC SFXN3 ECM1 CANT1 ZBTB10 FAXDC2 NEDD9 TRAK2 TSPAN1 AREG
NFAT5 CST1 ANXA2P2 SERPINB6 FAR2 NRIP3 NUDT4 SLC2A10 KIF3B ACOX1 FGF1 SEMA3C C14orf132 TAC1 MYO5A DNMBP PABPC4 SLC44A4 ASCL1 IGF2BP2 PTN TSLIG3A MT1E EIF3F DDX11
RIPOR2 SLC20A1 DNAJB2 NANS ADAMTS1 GRAMD2B EDN3 UROD VLDLR MOXD1 SMURF2 ATP6V1D RAB8B TSPAN31 PRRG1 NEU1 MAFF MFAP3L PIK3IP1 HSPA1A MAP2K3 NPIPB3 PLIN3 OGA MX1
MT2A AP1G1 HSD11B2 EDNRA ATP6V1H YPEL5 TNC FAM171A1 CCN2 HSPA8 IGF1R KARS1 PSMB8 NOLC1 RUNX1 SLC4A1 LITAF GSTZ1 FLT3 ZNF3 SLC29A3 DUSP6 HSPA2 PLAAT3 MCOLN1
TEX10 SLC35F2 MLH1 PRKCA FHL2 UBE2H HERC6 RRAS2 PWP1 IRF9 MDK PLLP SLC35A3 EYA2 ZNF23 LINC00623 TRIP4 TNKS2 CREB3L1 PLEKHB2 PMEPA1 DKK1 SYNE3 TSPAN3 RUBCNL
NUPR1 LETMD1 SRPRB CTR9 ARCN1 BUD31 SLC4A4 FOXG1 ZDHHC7 PRPF4 ALCAM VWA5A GNPTAB CX3CR1 MALT1 ZNF394 MARCHF3 BSDC1 PPIB CD9 RAI14 PLAAT4 FGFR4 ABHD4 ELK3

Decreased expression (249):
MAP7 PMP22 IARS2 EPHX1 AKR1C3 TPSAB1 KIF14 FGFR3 CD40 CLEC2B JCHAIN ARNT2 IMPA2 ORC1 RNASE1 PTP4A3 IGF2BP3 SSBP2 ASPM FABP4 CCDC92 CPE CD34 PLXNC1 DAPK1
NMU CCNB1 TSPAN13 CPS1 PLA2G4A INSIG1 RBPMS PBX1 APOB IPO9 ZBTB18 SRP9 SMYD3 PTGIS CPB1 GSTA1 HHEX NEK2 S100P CENPF ANP32E APOA1 AGAP1 FLNA PRKCB
FOXF1 SLCO4A1 GNPAT ARHGAP29 CHI3L1 CKS1B REEP1 PCCB APOA2 KLHL9 TSPAN6 CD69 NNMT MPC2 NPC1 ITGAE RCAN2 DHCR7 CDKN3 FGG MRPL9 FASN CALML5 LBR MOCOS
CD46 PLN LUM AGT HPN PCP4 HS2ST1 FH PNN MEIS2 SPC25 SFN KIF20A MGAM LTF CEACAM6 PRPF3 H1-10 CACNA1A POLE2 GABRE COL6A2 DPM3 CACYBP PBK
KCNK3 SLC30A1 LDOC1 PDE10A GNG11 NQO1 PCSK6 PAXIP1 CXCL11 PDZK1 DESI1 ZNF423 ZNF692 KIF5B SERPINE2 CLDN1 OPN3 FZD6 PALM SH3BGRL PMF1 FOCAD SPINK2 TSPAN4 SCGB1D2
CYCS HOPX ORM1 MAD2L1 TENT4A LGALS8 KYNU MB RRAGA CALD1 CLK2 LEPR GLRX2 DNAJA3 RFX5 HP ENAH AHSG FUBP1 PSRC1 CFB TIMP3 RNF115 RAD51AP1 TRAF5
SLIT2 DLGAP5 CLU NXN HMGCS2 CILP CCL8 DENND4B NFATC3 TGFB1 LRP5 ZC3H11A MLLT11 CXCL9 S100A2 SDHC GPX3 CEP350 PPP1R3C PTPN13 ARPC5 FOXF2 UCHL5 LSS POLE
PITX1 PPP1R1A CALB2 RPS6KA5 ILF2 ETS2 SYNM DPYSL3 AHR FOXM1 ACKR3 LAMC1 TNFSF13B CREG1 FBLN1 CRISP3 APOC3 ITM2A TMEM14A RCOR3 UQCRFS1 DPYSL2 TNFSF4 SAMSN1 GBP1
DUSP12 MALL ACADM PON3 PLPP3 TLN1 KIF23 RNPEP RGS1 GPATCH2 PARP1 OLFM1 BTBD3 P2RX1 JAG2 SPRY1 OIP5 HEATR1 SLC27A3 CDCA3 ANXA3 ESPL1 KANK1 CNIH4 RTN2
NDUFB6 PRUNE2 EGFL7 KRT17 KRT16 FRZB PDLIM3 BCHE ERG TTC13 CNN3 NR2F1 NDN VWF TPD52L1 ST18 RGS5 HOXA5 AEBP1 EXO1 CPA3 COL18A1 CTSH FCER1A
